Organism: Mus musculus (genes given as human orthologs)
Source: ChEA3 benchmark signatures
Content: genes that go up after a single transcription factor is knocked out, knocked down or overexpressed (GEO study)

Genes (272):
ABCA1, ADAT2, ADCY7, ADGRE1, ADGRG1, ALDOA, ALOX5, ALOX5AP, AMPD2, APOC1, APOC2, APOE, ASNS, ATF3, BEX3, BIRC5, BMP2K, BNIP3, BNIP3L, BTG1, BTG2, C1QA, C1QC, CAMP, CCL4,
CCNB2, CCNG2, CCNL1, CCRL2, CCT2, CCT7, CD14, CD44, CD47, CD52, CD72, CD74, CD81, CD83, CD9, CDKN2D, CEBPB, CISH, CITED2, CKS1B, CLIC4, CLINT1, CLU, CMAS, COPZ1,
COX7A2L, CRIP1, CSRNP1, CTSE, CTSL, CX3CR1, DDX3X, DEPDC1B, DSTN, DUSP1, DUSP2, DUSP5, EEF1A1, EEF1A2, EEF1B2, EEF2, EGLN3, EGR1, EID1, EIF1, EIF3E, EIF3F, EIF3K, EIF4A2, EIF4EBP1,
ELANE, ETFB, F2R, FAM162A, FAU, FBXL5, FERMT3, FOS, FOSB, FPR2, FXYD5, GALK1, GAPDH, GARS1, GAS5, GATA1, GLRX, GPX4, GRINA, GTF2E2, H1-0, H2AZ1, H3C3, HACD4, HEMGN,
HERPUD1, IDI1, IER2, IFI44, IFI44L, IFITM2, IFITM3, IL1B, IL5, ILK, IMPDH2, IRAG2, ISCA1, ITGA2B, ITGB2, ITGB3, JUNB, JUND, KLF2, LAT, LBR, LCN2, LDHA, LGALS9, LPCAT3,
LTF, MAN2B1, MARCKSL1, MCL1, METTL9, MIF, MKI67, MMP9, MPL, MRPL24, MTHFD2, MTMR9, MXI1, MYADM, NACA, NARS1, NDUFA6, NDUFV3, NEAT1, NEDD4, NFE2, NFKBIA, NFKBIZ, NKG7, NR4A1,
NRGN, OAZ1, OLFM4, P4HA1, PAICS, PDCD4, PDK1, PGAM1, PGK1, PICALM, PIGQ, PIM1, PKM, PLA2G4A, PLA2G7, PLEK, PLIN2, POLR1D, PPIF, PPP1R15A, PRDX5, PRELID1, PRKAR2B, PSAT1, PSPH,
PTGR1, PTTG1, PYGL, RAB11A, RABAC1, RAP1A, RAP1B, RBPJ, RBPMS2, RGS10, RGS18, RILPL2, RPL10, RPL10A, RPL11, RPL13, RPL13A, RPL14, RPL15, RPL17, RPL18, RPL18A, RPL21, RPL22L1, RPL23A,
RPL26, RPL27, RPL27A, RPL28, RPL32, RPL34, RPL35A, RPL36, RPL36A, RPL36AL, RPL37A, RPL38, RPL5, RPL6, RPL7, RPS10, RPS11, RPS13, RPS14, RPS15, RPS18, RPS21, RPS23, RPS27A, RPS7,
RPS8, RSU1, S100A11, S100A6, S100A8, S100A9, SARS1, SELENBP1, SERINC3, SERP1, SERPINB2, SFR1, SLC16A3, SLC25A11, SLC2A1, SLC2A3, SLC35D3, SMIM14, SMIM3, SNHG6, SNHG8, SORD, STARD10, STARD4, STX16,
TBXAS1, TCP11L2, TECR, TGFBI, THBS1, TMEM40, TNFAIP3, TOMM20, TPI1, TREML1, TRIB3, TRIM25, TSPAN14, TSPAN32, UBALD2, UQCRH, VPS28, XIST, XPNPEP1, YPEL3, ZFP36, ZFP36L1

Experiment: GATA1 DELTAN MUTATION MOUSE GSE2433 CREEDSID GENE 980 UP
